Organism: Homo sapiens
Source: Enrichr library LINCS L1000 Chem Pert
Set type: genes differentially expressed after treatment with a drug or compound
Resource: https://clue.io/

Up-regulated or higher (97):
AARS1, ADARB1, AGTR1, ALDOB, ARHGEF2, ASNS, ASS1, ATF3, AXIN1, BIRC3, CARS1, CBS, CCDC92, CCN1, CCPG1, CDH3, CDKN1A, CEBPG, CEMIP, CES2, CHAC1, COL9A2, CTH, CXCL2, DCLK1,
DDIT4, DEPP1, EIF4EBP1, ELL2, ENO2, ENPP2, EPAS1, ETHE1, FABP1, FMOD, GADD45A, GADD45B, GALNT12, GARS1, GDF15, GREM1, HBB, HMOX1, IFI27, IGFBP3, IL6, LCN2, LGALS4, MFAP5, MMP9,
MT1E, MT1F, MT1G, MT1H, MT1M, MTHFD2, NFKBIA, NIBAN1, NUPR1, P4HTM, PBLD, PCK2, PDGFA, PDZK1IP1, PHGDH, PMAIP1, PRDX4, PSAT1, PSPH, PYCR1, RAB2A, REG1A, RPIA, RTN1, SARS1,
SAT1, SCG5, SEL1L3, SELENOP, SERPINE1, SHMT2, SLC7A1, SLC7A11, SNHG32, SOCS2, SPP1, SRGN, SST, STAT3, STC2, TM4SF1, TOMM34, TPP1, TRIB3, VDAC1, YARS1, ZBTB35

Down-regulated or lower (58):
HPGD BCHE H4C3 ZCCHC14 NR1H2 SCGB2A2 VCAN TACSTD2 VCP NR2F2 MPZL2 SFPQ PNMA8A PIP SYNCRIP PPARG PFKFB3 ETV1 TSC22D2 HLA-DQB1 EXOSC4 HOXA10 OSR2 DNAJA1 APOD
KRT13 CTSZ NBL1 KCNJ15 SCUBE2 FCER1A SMC4 KIF20A ZW10 TFDP1 SLC2A5 DUSP4 DAG1 GABRE PAEP COL5A2 GOLGA8A SHB PRKAR2B ANKRD10 HIC2 PTGER3 HLA-DQA1 RFC5 JMJD6
MUC1 SOX4 SRSF2 WNT5A EIF5A HSPA1A KLF10 TIPARP

Gene set: LJP009 PC3 24H-regorafenib-10
